Organism: Homo sapiens
Source: Enrichr library L1000 Kinase and GPCR Perturbations
Set type: genes differentially expressed after knockdown, knockout, mutation or overexpression of the named gene
Resource: https://clue.io/

Up-regulated or higher (300):
P2RX2, SGCD, ADAM30, GK2, HSPA1L, CUL3, MLNR, SCTR, TRPC3, SP4, SLC38A12, CAPN5, FOXN2, GPR173, VIPR2, TMEM143, H4C7, PDE11A, HNRNPA2B1, ADAM18, IMPG1, RPL5, CHST5, MTRF1L, CCAR2,
SLC39A9, RFX1, CERNA1, ZNF324B, ARHGEF15, GABRQ, ADRB1, WNT6, TNNI3K, KCNV2, CRYBA1, KRTAP2-4, TLL1, TUBA1B, PBOV1, LOC100131298, B3GALT2, RPL3L, IDI2-AS1, GNRH1, ADAM3A, PREX2, PHLPP2, PAX3, LPAL2,
B3GALT5, MED4, PKD2L2, SSBP2, KRT32, FBXO22, CHRNB4, ATF7, ACTG1, ARK2N, RPS3A, UNC5C, GLRA1, TAS2R8, ENTPD7, NRG2, COL4A4, KCNMB3, BPNT1, FCGR1A, LINC00588, PPARD, LOC100129361, LOC730227, HESX1,
CDC14A, SCN8A, GSTCD, CCDC186, CDK5R1, FUT6, SOCS7, VENTXP1, IFT74, PYY, GPR63, OR10C1, CATSPERG, AFF2, KCNC1, FOXL1, ZFP2, ARL15, FAM204A, FSTL4, ARFGEF2, ATOH1, USP22, YWHAH-AS1, PHTF2,
OLAH, USP2, HYDIN, SIGLEC6, LOC57399, BEST2, NEUROG2, H3-4, ZNF236, TRPC5, ZBTB7A, AKIRIN2-AS1, COL4A3, RUBCN, RPS28, DMRT1, LMTK2, HCRTR2, RSPH6A, ZNF442, WNT3, PPP4R2, DYRK1A, KPNA1, TRIM48,
CNGB3, FOXD2, VAV2, TEX12, MC2R, KRTAP1-3, TAPT1, DUSP21, TEX28, OPRM1, NSUN7, ZNF234, PRO2964, PKNOX2, GABRA4, CYSLTR1, KRTAP4-7, TSSK2, CCDC70, OPN1SW, GIPR, DGKE, LYZL6, DOCK5, CPS1-IT1,
ATP5F1B, TSSK1B, IFNA7, GJA9, CCDC57, TRIM62, KCNH6, SPIN2A, OR3A1, ATXN3L, HR44, PPP1R3A, AKAP3, HS3ST3B1, CYP2R1, PTTG2, ALDOA, ZNF518A, SPHK2, EPB41L4A, MTMR8, HES2, COQ8B, LOC100130331, DELEC1,
SBNO1, MTM1, PRKN, EEF1B2, LRTM1, ADAMTS8, ZNF407, RGSL1, GPR85, GPATCH4, MCF2, ADCY10, RBMY2FP, SPRYD7, KCNAB3, LCOR, ANGPT4, C1QL1, ERN1, ST8SIA2, SCN2B, GH2, SP3P, LOC51145, AMELX,
MUSK, NCOA3, EEF1D, NEU3, TRPM1, LLPH, HRH4, AGL, TSBP1, IFNA4, SLC8A1, IL17A, TNP2, GRIP1, MC3R, NUDT7, MAPKAPK5-AS1, PRDM10, UTY, CNOT4, SNX13, HTR4, IFNA8, SEC14L3, LOC100507164,
DHRS7, OR7E24, POU3F3, MKRN2, AMOT, MORC1, CDX2, CDY1, AVP, GNRHR, PMCHL1, LETM1, VWA7, PSG1, TULP2, AP4E1, NXF2, TESK1, IFNA10, GAD1, RIMS2, FLJ13224, PPP4R3B, DNAJC28, ATP2B3,
MRPS18C, ADAM5, IFNA2, EMSY, PAK5, MYLK3, QSER1, WWP2, AFF3, FN3K, ZNF778, ITGB1, GABRB2, ADAMTS12, PDE12, CD101, AFF4, MYEF2, TSPY1, PRDM9, QRSL1, YY2, HCRTR1, CEACAM4, GDNF,
RASGRF1, CDON, ZNF440, TMEM209, PMCH, WSCD2, CTNNA3, IRF4, CYLC1, KRT84, PPARA, BTNL2, MTHFR, SLC4A10, GALR2, ZCCHC4, MAP3K9, PIK3R4, BTG4, ALX4, GFOD1, AGRP, NPHS1, IFNA1, P2RY10

Down-regulated or lower (300):
ACBD4, ACOT11, ACSM5, ADCK2, ADCYAP1, ADD1, ADGRG1, ADRB3, AGAP2, AIRE, AMHR2, ANKMY1, ANP32CP, AP4S1, ARAP1, ARPIN, ARSF, ASIC4, ASMT, ATF5, ATOSB, ATXN3, AVPR2, BAHD1, BBS4,
BEAN1, BTN2A3P, C10orf95, C13ORF41, C1orf35, CABP5, CACNA1B, CACNA1C, CACNA1I, CACNG5, CCDC40, CD40, CDH8, CDKN2D, CEND1, CHD1L, CHRNA10, CHRNA4, CLCN1, CLTB, CNPPD1, CNPY4, CPLANE1, CPLANE2, CRHR1,
CROCCP3, CRX, CRYBA4, CSNK1G1, CTDNEP1, CTIF, CYP2W1, DAB1, DDR1-DT, DDX31, DEDD, DENND4B, DHODH, DOHH, DUX1, DYM, EFCAB11, ELAC1, ELOVL6, EML3, EVX1, EXD3, F2RL3, FABP2, FBXL8,
FETUB, FLAD1, FMO6P, GABRG3, GBX2, GCGR, GCNT4, GFM1, GLI2, GLRX3, GM2A, GNAT1, GNL1, GNPDA1, GOLGA8G, GPR12, GRIK1, GSN-AS1, GSTK1, HAND2, HDAC3, HDAC6, HFE, HGC6.3, HLCS,
HOXA3, HOXC5, HOXD9, HTR6, HTR7, HTR7P1, HUNK, IAPP, ID2B, IFT54, IGHA1, IGSF9B, IKZF4, IL13, IL36R, IMPG2, INKA2, ITGB1BP1, ITGB3, JAK3, JMJD6, JPT2, KCNA10, KCNJ14, KCNJ5,
KCNQ3, KCNQ4, KCTD7, KIAA0586, KIF1C, KIF3C, KIR2DL1, KIR2DL3, KIR2DS3, KLF17P1, KLHL22, KLHL35, KLK13, KLK14, KLRA1P, KRT19P2, KRT3, LINC01711, LINC02249, LOC100130741, LOC100272228, LOC100507630, LOC440792, LOC644450, LOC79999,
LPA, LRRC61, MAG, MAGEB3, MAGEB4, MAML3, MAP2K5, MAPK11, MAPK1IP1L, MASP1, MGAT3, MICALL1, MIP, MMP25, MOG, MRM1, MROH9, MRPL19, MRPL57, MRPS16, MSH4, MYH15, MYL10, MYRF, NAALADL1,
NACA4P, NCOR2, NCR1, NF2, NGB, NIN, NOP16, NOX5, NPHP4, NPVF, NPY4R, NTN3, NYX, OBSCN, ODAD2, OPRL1, OR1F2P, OR3A2, OR51E2, OXLD1, P2RX3, P3H3, PAOX, PARP1, PART1,
PCBP3, PCDHA2, PCDHA6, PCDHB12, PCDHB13, PCDHB3, PCDHB8, PCYT1B, PDX1, POFUT1, POLR2I, POU4F2, PPIA, PPIL2, PROZ, PRPF31, PTBP1, PTGER3, QTGAL, QTMAN, RAB3GAP2, RAB40A, RALGAPA1, RANBP3, RBFA,
RBP3, RECQL5, REEP2, RFX3, RGS7, RNF14, RNF5, ROM1, RPL23AP53, RPL24, RPL34, RPL35A, RPL7, RPS14, RPS16, RPS6, RPS7, SAMD14, SCCPDH, SEMA6B, SENP3, SERPINA10, SH2D2A, SHH, SIGLEC8,
SIGLEC9, SLC16A8, SLC1A7, SLC28A1, SLC4A5, SLC66A3, SLC68A1, SLC9A5, SLC9A7, SNX6, SPAG8, SPG21, SPIDR, SPR, STAT5B, STUB1, TBCD, TBKBP1, TBX21, TEDAR, TEX261, THRA, TMEM63A, TMPRSS5, TNFSF12,
TNPO2, TNXB, TRGV5, TRMT2A, TRMT61A, TSR3, TTC38, TUBB7P, UBXN1, UNC13A, UNC45A, USP34, VPS53, WASHC5, WNT2B, WNT8B, XRCC3, XYLB, ZC3H7B, ZFP64, ZIC4, ZMYM6, ZNF135, ZNF154, ZNF224

Set: PRKCA knockdown 96h PC3
